Set: CPC004 HA1E 6H-rs 39604 hydrochloride-10.0
Species: Homo sapiens
Database: Enrichr library LINCS L1000 Chem Pert
Set type: genes differentially expressed after treatment with a drug or compound
Resource: https://clue.io/

Up-regulated or higher (53):
- AASS (aminoadipate-semialdehyde synthase)
- AKR7A3 (aldo-keto reductase family 7 member A3)
- ALDH4A1 (aldehyde dehydrogenase 4 family member A1)
- AMT (aminomethyltransferase)
- ANAPC5 (anaphase promoting complex subunit 5)
- ARHGAP28 (Rho GTPase activating protein 28)
- ASGR2 (asialoglycoprotein receptor 2)
- ASMT (acetylserotonin O-methyltransferase)
- ATN1 (atrophin 1)
- ATP5MG (ATP synthase membrane subunit g)
- ATP6V0C (ATPase H+ transporting V0 subunit c)
- B9D2 (B9 domain containing 2)
- BATF (basic leucine zipper ATF-like transcription factor)
- BHMT2 (betaine--homocysteine S-methyltransferase 2)
- BMP3 (bone morphogenetic protein 3)
- BRCA2 (BRCA2 DNA repair associated)
- CA12 (carbonic anhydrase 12)
- CACYBP (calcyclin binding protein)
- CBFA2T2 (CBFA2/RUNX1 partner transcriptional co-repressor 2)
- CCDC144A (coiled-coil domain containing 144A)
- CDC14A (cell division cycle 14A)
- CDV3 (CDV3 homolog)
- CHD5 (chromodomain helicase DNA binding protein 5)
- CLPX (caseinolytic mitochondrial matrix peptidase chaperone subunit X)
- COL1A1 (collagen type I alpha 1 chain)
- CPNE6 (copine 6)
- CRISP1 (cysteine rich secretory protein 1)
- CRISP3 (cysteine rich secretory protein 3)
- DHTKD1 (dehydrogenase E1 and transketolase domain containing 1)
- DHX38 (DEAH-box helicase 38)
- DLGAP4 (DLG associated protein 4)
- DNAJC6 (DnaJ heat shock protein family (Hsp40) member C6)
- DSG2 (desmoglein 2)
- EIF4EBP2 (eukaryotic translation initiation factor 4E binding protein 2)
- ESR1 (estrogen receptor 1)
- GET1 (guided entry of tail-anchored proteins factor 1)
- GUF1 (GTP binding elongation factor GUF1)
- GYPA (glycophorin A (MNS blood group))
- GYS1 (glycogen synthase 1)
- HEMK1 (HemK methyltransferase 1, mitochondrial release factors N(5)-glutamine)
- HNRNPA3 (heterogeneous nuclear ribonucleoprotein A3)
- IGFBP1 (insulin like growth factor binding protein 1)
- IGHM (immunoglobulin heavy constant mu)
- JPT2 (Jupiter microtubule associated homolog 2)
- MELK (maternal embryonic leucine zipper kinase)
- NAXD (NAD(P)HX dehydratase)
- NOTCH1 (notch receptor 1)
- NRF1 (nuclear respiratory factor 1)
- PLS1 (plastin 1)
- PRLH (prolactin releasing hormone)
- PTGDR (prostaglandin D2 receptor)
- PTK2B (protein tyrosine kinase 2 beta)
- RMC1 (regulator of MON1-CCZ1)

Down-regulated or lower (38):
- ADCK2 (aarF domain containing kinase 2)
- APBB2 (amyloid beta precursor protein binding family B member 2)
- ARID5B (AT-rich interaction domain 5B)
- ASS1 (argininosuccinate synthase 1)
- ATP5MJ (ATP synthase membrane subunit j)
- BCR (BCR activator of RhoGEF and GTPase)
- BRD4 (bromodomain containing 4)
- CACNA1I (calcium voltage-gated channel subunit alpha1 I)
- CARMIL1 (capping protein regulator and myosin 1 linker 1)
- CGREF1 (cell growth regulator with EF-hand domain 1)
- CYP51A1 (cytochrome P450 family 51 subfamily A member 1)
- DENR (density regulated re-initiation and release factor)
- DPYD (dihydropyrimidine dehydrogenase)
- EDA2R (ectodysplasin A2 receptor)
- GNA15 (G protein subunit alpha 15)
- HDGFL3 (HDGF like 3)
- HGD (homogentisate 1,2-dioxygenase)
- IDS (iduronate 2-sulfatase)
- KLK13 (kallikrein related peptidase 13)
- NPEPL1 (aminopeptidase like 1)
- NQO2 (N-ribosyldihydronicotinamide:quinone dehydrogenase 2)
- NR0B2 (nuclear receptor subfamily 0 group B member 2)
- PKLR (pyruvate kinase L/R)
- REEP4 (receptor accessory protein 4)
- RPA1 (replication protein A1)
- RPL18 (ribosomal protein L18)
- RREB1 (ras responsive element binding protein 1)
- SLC14A2 (solute carrier family 14 member 2)
- SOX11 (SRY-box transcription factor 11)
- SYK (spleen associated tyrosine kinase)
- TAFAZZIN (tafazzin, phospholipid-lysophospholipid transacylase)
- TSKU (tsukushi, small leucine rich proteoglycan)
- WNT7A (Wnt family member 7A)
- WSB2 (WD repeat and SOCS box containing 2)
- XBP1 (X-box binding protein 1)
- ZNF821 (zinc finger protein 821)
- ZNF83 (zinc finger protein 83)
- ZNF862 (zinc finger protein 862)
